Organism: Homo sapiens
Source: Enrichr library LINCS L1000 Chem Pert
Set type: genes differentially expressed after treatment with a drug or compound
Resource: https://clue.io/

Up-regulated or higher (167):
AAMDC, ACAN, ACAP1, ACTB, ACTG1, ADCY2, ADCYAP1, ADH5, ADM, AFF1, AK2, AKAP13, AKR1C2, AKT1, ALDH1L1, ALDH3A2, ALG8, ANKRD12, ANKRD26, ANP32A, AP1S1, AP3S2, APEH, APMAP, APOBEC3A,
APOE, APOOL, ARG2, ARID1A, ASRGL1, ATF1, ATP2B1, ATP6V0A2, ATP6V1D, BCR, BEX4, BICRAL, BTF3P11, C10orf95, C2CD5, C5, CAPRIN1, CAV2, CBLL1, CCDC106, CCDC86, CCL25, CCND1, CD4, CD47,
CD55, CDC14B, CDH3, CDHR1, CDKN2D, CEBPD, CEP104, CEP76, CFH, CHCHD7, CHMP4A, CNTN1, COL8A2, COMMD4, CPA4, CPD, CROCC, CRTC1, CRTC3, CRY2, CRYGB, CTRB2, CYP1A2, CYP2E1, CYP2W1,
DAPK1, DCAF10, DCAF11, DCAF6, DNAH9, DNAJC16, DNMT3L, DRD2, DSE, DSG1, DTL, DYNC2LI1, EDA, EDEM3, EMC7, EMX1, ENPP1, ENTREP3, EP300, EPOR, ERLIN1, FAM149B1, FBXO9, FNDC3A, FOXRED2,
GABRB3, GATA1, GK, GRID2, GRIK1, GTSE1, H2BC8, H4C1, HEMK1, HLA-DRA, HNRNPH3, HS2ST1, HSD17B11, IKZF1, ITGA7, ITM2B, JUN, KBTBD11, KIF2C, LAP3, LIMCH1, LONP2, MAIP1, MISP, MNAT1,
MS4A12, MSX1, NEUROG3, NFATC3, NOSIP, NPAS2, NSUN5, NUBP2, NUP85, OR2B2, PCDH7, PCK2, PHKB, PLCE1, POU5F1P4, PRKAG2, PROS1, PSMG1, PTK2B, PTPRO, PYGL, RFC5, RRP8, RSU1, RTN3,
SDHAF3, SMC1A, SNCA, TANC2, TCP11L1, TMCC1, TMEM230, TNFAIP8, TRAM2, TRAPPC3, UBE2C, UBQLN2, UNC93B1, VWA7, WASHC3, ZNF821, ZWINT

Down-regulated or lower (198):
ABCC6, ACOT13, ACTB, ACTR5, ACYP2, ADAM5, ADCY1, ADGRA2, ADGRB3, ADGRE3, AGGF1, AGK, AKAP8L, ALOX12, ALOX12B, ALOX5, AMD1, AMH, ANKHD1, ANKLE2, ANKRD12, ANKRD27, ANKRD55, ANO10, ANXA11,
ANXA3, ANXA5, APAF1, APPBP2, ARAP3, ARHGAP26, ARHGDIB, ARHGEF40, ARL1, ARMC8, ARSB, ASB1, ASB8, ASNS, ATP2B4, ATP5MJ, ATP6V0A2, ATP6V1D, ATP8B4, BABAM2, BATF, BBS4, BCAR3, BCAT1, BCL2L1,
BCL6, BLVRA, BTN3A1, C2, C6orf62, CA12, CACNG1, CADM4, CALML4, CAPNS1, CAPRIN1, CASK, CASP10, CCL8, CD1A, CD1B, CD24, CD47, CD84, CD86, CDC16, CDC42EP3, CDH18, CDKL5, CENPA,
CES3, CETP, CHRNA3, CHRNA4, CHST3, CIAPIN1, CIC, CLDN9, CNOT2, CNOT4, COA1, COL10A1, COL4A6, COL5A1, COX5B, COX6A1, CR2, CRK, CRYBB1, CYP1A1, CYP2A7, CYP2C9, DAXX, DBN1, DCAKD,
DDX27, DDX3X, DDX5, DEGS1, DLX4, DNAJC1, DNAJC9, DNASE2B, DRAM1, DSG2, DTNB, DUSP3, DYRK1B, EED, EGFR, EIF4G1, ELMO1, EPHA4, EPS8L2, FCAR, FERMT2, FGFR2, FOLH1, FRAT1, FRAT2,
FUBP1, FUT2, FXYD3, FXYD5, GABRA5, GABRG2, GFI1B, GFRA2, GIPC1, GK, GMIP, GMNN, GMPR2, GNAS, GNPAT, GORASP2, GPATCH3, GPLD1, GPM6A, GPX7, GRK3, GTF2A1, GTF2H4, GUCA2B, GUCY1A2,
H2AC16, H2AC4, H2AC6, H2AC8, H2AZ2, H2BC5, H2BC9, HAL, HAMP, HAUS7, HPCA, HROB, IKBKE, INHBE, ITGB5, JADE2, JMJD6, KIFBP, LRRC41, LSR, LYRM1, MAPKAPK2, MBTPS1, NENF, NPRL3,
OXCT1, PAFAH1B1, PEX11A, PLPP1, PRUNE1, PSG6, PSME2, PTPRC, RAB31, RPL39L, RPN1, RRP12, SACK1E, SMC4, SMIM2, SOS2, ST6GALNAC2, STAT5B, TIMM17B, TRAM2, USP7, WASF3, ZC2HC1C

Set: CPC006 PC3 24H-ro 28-1675 ?-160.0
